# PRDM16_DEPLETION_GDS4021_460_mouse_WAT - white adipose tissue (stromal-vascular cells)

Organism: Mus musculus (genes given as human orthologs)
Source: Harmonizome dataset GEO Signatures of Differentially Expressed Genes for Gene Perturbations
Set type: gene perturbation
Association: gene-gene associations by differential expression of gene A following perturbation of gene B
Measurement: gene expression by microarray

Increased expression (174):
INSM1, GJC3, UBA5, SLC2A5, TCERG1, ANAPC1, ANAPC16, METTL8, VSTM2B, IFFO2, S100A13, OLFML2B, APBA3, ZMYM4, NPC1, STAG1, PITPNA, CLN5, PTPN12, AREG, CKS1B, CAPN2, TAF12, CDK6, NT5C1B,
CELSR3, REST, TMEFF1, PDCD1LG2, ARMCX5, PLOD3, GPATCH2, CA10, FUT9, TJP3, PGAM1, C1QL1, USH1C, NEU1, NFATC4, ZNF346, JMY, CALHM2, TTC16, TRIM17, ROR2, SEC61A1, GIGYF2, FABP2, SERPINE1,
HNRNPL, VIP, NHLH1, SPIN1, ATXN7L3, NKX3-1, GPR37, NAA35, ACTA2, EXO1, VANGL2, LTB, APOB, PPIH, TADA2A, ABCG5, DXO, LOX, RBM17, DNAJC2, EIF3F, CDC16, SGK1, ANGEL2, RING1,
HAND2, ASH2L, KRTAP13-2, ITPR1, ZNF112, MFSD6, OAS1, PTX3, SPINT2, ERCC1, SLC27A3, CLDN8, WNT10B, RUNX1T1, SLC3A1, FBXO11, TLNRD1, XRCC5, METRN, HNRNPAB, SAG, TUBG1, PTH2R, NID2, PIP5KL1,
PRMT1, TMEM132A, UPK2, PPP4R3A, ZFP62, CACYBP, RBM39, RTP4, RNF10, ING1, IFNB1, CLK2, DGKQ, NPEPPS, SV2A, ASB13, TSSC4, MAP2K3, MIDN, FBLN2, RXYLT1, RASSF9, DUSP12, KRT20, TMEM163,
MTNR1A, SEC16B, ETV2, EIF4G2, TBC1D10B, AP1S2, PITPNM1, ENTR1, MEP1A, HSPA1L, CLDN7, ST6GALNAC3, COL5A3, ARL5A, CYP2S1, DDX41, AARD, MYBL1, IMPA1, CASTOR2, CRYBA1, LALBA, POPDC2, ALOX15, BTC,
SMAD7, CD3G, PDE1A, PPM1D, DDX50, PPIB, GC, SNX5, LRRC42, IL23A, WDR90, MORC1, RPS17, CHTF18, TTC14, TUFT1, ZNF521, GLRB, UBL4B, KRT75, ACSS1, PPP1R18, PQBP1, CTSW

Decreased expression (312):
ACACB, ACOT1, ACVRL1, ADAM15, ADGRF1, AFP, AHCY, ALB, ALKBH3, ALOX5AP, ALS2CL, ALX3, ALX4, AMBRA1, ANGPTL3, ANKRD12, ANPEP, AOAH, AP3B1, ARHGAP1, ARHGAP17, ARHGAP6, ARL6IP5, ASB18, ATP12A,
ATP6V0A4, AURKC, AVIL, BMP15, BRCA2, C1QA, C1QB, C1QC, C3AR1, C8B, C8G, CACFD1, CACNG3, CACUL1, CARMIL1, CATSPERZ, CBLIF, CCDC93, CCL17, CCL2, CCL20, CCL22, CCL3L3, CCL4, CD163,
CD200R1, CD300A, CD48, CD5L, CD68, CD72, CD83, CD84, CDCA7L, CENPC, CES1, CFAP184, CFP, CHGA, CHRM3, CHRNA7, CIDEA, CLDN14, CLDN23, CLEC10A, CLEC4D, CLEC5A, CLEC6A, CLTRN, CNMD,
CNR2, CTSS, CYBB, DDX25, DIXDC1, DKK4, DMRT2, DNAAF4, DNAH11, DNAJC18, DNAJC3, DR1, DSC3, EDRF1, EFEMP2, EHHADH, EIF3B, EIF4G3, ELOVL3, ENKD1, EPS8L1, EREG, FAM114A1, FBXO28, FCER1A,
FCER1G, FCGR1A, FCGR2A, FCRLA, FER, FGF23, FKBP4, FOLR2, FYB1, FZD8, FZR1, GALNTL5, GBGT1, GDAP1L1, GFM1, GFRA4, GOLGA3, GPLD1, GPR37L1, GPR65, GPX5, GRP, GYS2, HACL1, HDAC2,
HIVEP2, HOXB2, HOXD11, HPGDS, HUS1, IDO1, IGFALS, IGSF5, IL21R, IL4, INPP5D, ITPKA, IYD, JAK2, KCND2, KCNJ1, KCNN4, KCNQ5, KDM3A, KLF15, KRT36, KYNU, LAMA2, LAPTM5, LAT2,
LDB1, LEP, LHCGR, LIF, LILRB3, LOC102288414, LOC646862, LPAR1, LPXN, LY86, LY9, LYZ, MAD2L1BP, MALL, MARCO, MARK4, MARVELD2, MC5R, MMD2, MMP12, MRC1, MS4A7, MSR1, MTA1, MTFR1,
MYOM1, NCAN, NCF4, NCKAP1L, NEFH, NLE1, NR2F6, NRROS, OCA2, OCLN, OCSTAMP, OMG, OR51B6, OR5D16, OSBP, OTOG, OXTR, PAFAH1B3, PCDH18, PCSK7, PDGFA, PDZK1IP1, PEX5L, PF4, PGAP6,
PHKG1, PLD4, PLEKHB2, PLIN5, PLXDC1, PNOC, PPP1R1A, PSMD5, PTPN18, PTPRR, PWP1, RABGEF1, RAX, RBM42, RBP2, RCSD1, REG1B, RER1, RGS1, RGS18, RHOH, RIOK1, RLF, RNF220, RORC,
RPE, RPL7A, RPRM, RRP15, RRP7A, RTKN, RXRG, S100G, SCG5, SCGN, SCNN1A, SCX, SEC23A, SERP1, SERTAD1, SFI1, SGPL1, SHISA5, SIVA1, SIX6, SKIL, SLAMF7, SLAMF8, SLC22A7, SLC23A3,
SLC26A3, SLC39A4, SLC66A1, SLC6A1, SLC6A13, SNAP47, SNU13, SNX15, SNX3, SON, SPC25, SPG7, SPIC, SPN, SRGAP1, SRGAP3, SRSF3, ST3GAL4, STAP1, STEAP4, STK4, STRN4, TAS2R4, TBX19, TFAP2B,
THEMIS2, THRSP, TLR6, TM9SF1, TMEM38A, TMEM45B, TMEM71, TMPRSS4, TMT1B, TNNT3, TOPORS, TOR3A, TP53BP1, TP63, TREM2, TRMT10A, TULP4, TYROBP, TYW5, UBA2, UBD, VIPR2, VPS13C, VPS29, WBP11,
WFDC2, ZBTB44, ZCCHC14, ZIC2, ZIC3, ZNF219, ZNF275, ZNF281, ZNF287, ZNF428, ZNF778, ZP2

Study: GDS4021
Link: http://www.ncbi.nlm.nih.gov/geo/query/acc.cgi?acc=GDS4021
